Ec-Specific Glut1 Knock-Out Compared GSE141923 1
Mus musculus, Enrichr library RNAseq Automatic GEO Signatures Mouse

Study: GSE141923
Set type: genes differentially expressed between conditions of a GEO RNA-seq study

Up-regulated or higher (250):
Lad1, Mmp2, Disp2, Lpcat3, Ace, Gpr84, Col18a1, Dpt, Lpl, Mgp, Spred3, Ifitm10, Mcm3, Fkbp5, Gfap, Kcnf1, Timp1, Sparc, Iqgap3, Tmem43, Gm9392, Ppp1r13l, Lif, Chrd, Adamts9,
Eda, Slc15a3, Cd84, Itm2c, Hif3a, Clca3a1, Ctsd, Serpinf1, Macroh2a2, Bean1, Itga5, Rerg, Cyp1b1, Gm14288, Adamts2, 4930486L24Rik, Serping1, Nos1, 2200002D01Rik, Cenpi, Ror1, Rasl10b, Thbs1, Ucp2, Saa3,
Plin4, Rbp1, Igfbp1, C1qb, Cdc20, Adgrl3, Trpm6, Ckap4, Tmem44, Gba1, Dcn, Map3k6, Zfp697, Abcc1, Aebp1, Ctla2a, Siglec1, Capg, Gins2, Il18rap, Lgmn, Igfbp7, Itih4, Plxdc2, Fam107a,
Gprc5a, Paqr5, Pdcd1, Prg4, Grn, Cd5l, Pcdhga3, Wwp1, Ctsb, Ripor3, Esr1, Col4a2, Eddm13, Mxd3, St14, Flnc, Aig1, Gpr143, Mki67, Ctla2b, Ncapg, Ptk7, Ica1l, Dhh, Dnajc10,
Serpine2, Slc39a14, Ccl8, Glis3, Tnfsf13b, Chaf1a, Nde1, Dipk1b, Kctd17, Chst1, Capn5, Ccl12, Angptl4, Cst7, S100a6, Rab27a, Slamf9, Loxl4, Lao1, Pla1a, Or2y7, Itih3, Ccr1, C1qtnf1, Anln,
Gm9625, Ptgis, B4galnt3, Fbln5, Tgfbi, Col4a1, Crlf2, Abcb1b, F3, Tmem100, Igfbp4, Tnfrsf23, Gm10309, Ifi30, Crispld2, Rph3al, Ramp3, Fkbp14, Cxcl16, Il11, Fabp5, Slc52a3, Kcnt1, Ptpn9, Gm6969,
Mmp3, Coro2a, Serpine1, Itih2, Igfbp3, Slc25a24, Sema3f, RP23-145I16.3, Ptgs1, Spp1, Cln6, Zfp946, Ecscr, Dchs1, Fuca2, C1qc, Olfml2b, Gpnmb, Fkbp10, Nid1, Bdkrb2, Msrb3, Rpl30-ps10, Rpl3-ps1, Ms4a6d,
Dio2, Sdcbp2, Dmp1, Kif15, Sulf2, Cyp7b1, Fcgr3, Lyve1, Rai14, Chd5, Fkbp1a, B3gnt3, Bst1, Col12a1, Qsox1, Reep2, Cd63, Serinc3, Vcan, Sod3, Ctss, Vsig4, Ms4a4d, Aldh1a1, Rnase4,
Slc4a8, Ncaph, Ckap2, Adam11, Rgs1, Fn1, Vwf, Dapk1, Mcm10, Zwilch, Gimap5, Hcar2, Kbtbd11, Fcgr2b, C1qa, Cd163, Cox6a2, Ca13, Ccn2, Ecm1, Cdh13, Fstl1, Cfh, F12, Fibin,
Wfikkn2, Sult1a1, Hhipl1, Reep1, Thbs2, Synpo, Top2a, Mmp19, Lpin3, Plp2, Frzb, Cd72, Ccl2, Tacc3, A2m, Pole, Trem2, Npl, Mal, Hdac1-ps, Hvcn1, Masp1, Samd5, Ercc1, Eif4ebp1

Down-regulated or lower (250):
Acsl3, Adamts16, Adgra1, Adgrd1, Adgre4, Afg1l, Aif1l, Akr1c14, Alox12, Alpl, Amd-ps3, Ankrd6, Ano1, Apba1, Apol10b, Apol9a, Apol9b, B2m, Bank1, C1qtnf9, C2cd4c, Cables2, Cadps2, Casq2, Casz1,
Ccdc28b, Ccr7, Cd14, Cd19, Cd209a, Cd209f, Cd24a, Cd274, Cd300e, Cd300lb, Cd300ld, Cd300ld3, Cd79a, Cdk19, Cited4, Clec10a, Clec2d, Clec4e, Cmpk2, Col14a1, Ctnnb1, Cxcl12, Cxcr4, Cybb, Cyp2ab1,
Cystm1, Cytip, Ddx60, Dennd2b, Dennd6b, Dgkb, Dpp4, Dtx3l, Ebi3, Egfl8, Egr3, Emilin2, Epb41l4a, Ephx1, Eps8l2, Esyt2, Fcer2a, Fcrla, Filip1, Frmd4b, Fxyd6, Garin4, Gbp2, Gbp3, Gbp4,
Gbp5, Gbp6, Gbp7, Gbp8, Gbp9, Gcc1, Gfra2, Gkn3, Gm12250, Gm4767, Gm8250, Gpr141, Gpr4, Gprasp1, Grip2, Gvin-ps2, Gvin1, Gvin2, Gzma, H2-K1, H2-K2, H2-Q4, H2-T10, H2ac25, H4c12,
Hp, Hrc, Hspb1, Ifi47, Ifih1, Ifit1, Ifit3b, Ifnar2, Ighd, Ighm, Igkc, Igtp, Il10ra, Irf6, Irf9, Irgm2, Isg15, Itgal, Itm2a, Kcnd3, Krt80, Krtap28-13, Ky, Lilra5, Lmo7,
Lpar6, Lrrc49, Lrrn3, Lsp1, Ltbp4, Ly6d, Magix, Mamdc2, Mcc, Mcpt4, Megf6, Mgl2, Mgst2, Mmrn2, Mtss1, Nmi, Myo1g, Nes, Neurl2, Nkg7, Nog, Nos2, Ear2, Nr3c1, Nr4a2,
Nrcam, Nrep, Nrros, Ntng2, Oas2, Olfm5, Or51a8, Otogl, Parp10, Parp12, Parp14, Pax5, Pbld2, Pcdh18, Pgap6, Phf1, Phf11d, Phf21b, Pilra, Pilrb1, Pilrb2, Pitpnc1, Plac8, Plbd1, Plekhh2,
Plp1, Pltp, Pomc, Pou2af1, Pou2af3, Pparg, Ppl, Prf1, Prickle1, Prkar2b, Psmb10, Psmb8, Psmb9, Psme1, Rab44, Rad54b, Rap1gap2, Rasl11a, Rcan2, Retnla, Rnase6, Rnf144a, Rsad2, Rtp4, Runx1t1,
S1pr5, Cd36, Scn3b, Serp2, Serpinb10, Sgpp2, Sirpb1a, Sirpd, Slc26a10, Slc28a2, Slc67a1, Sncaip, Sntg2, Sox9, Sp100, Spata25, Spib, Spn, Sstr4, St6galnac3, Sult5a1, Susd4, Synpo2, Tap2, Tapbpl,
Tcf3, Tcim, Tgfb2, Tgtp1, Tgtp2, Themis2, Thra, Tle2, Tmem182, Tmem51, Tnfsf10, Tox3, Trem1, Treml4, Tril, Tub, Txlnb, Uba7, Unc13c, Usp18, Usp43, Vegfc, Wdr97, Xaf1, Zfp287
